Organism: Homo sapiens
Source: Harmonizome dataset NIBR DRUG-seq U2OS MoA Box Gene Expression Profiles
Set type: drug perturbation
Association: gene-drug perturbation associations by differential expression of gene following drug perturbation
Measurement: gene expression by RNA-seq

Increased expression (1):
- TMEM258 (transmembrane protein 258)

Set: BA-59-EN38_0.1uM
Dose=0.1uM (Novartis)
